KDM2B OE MOUSE GSE34691 CREEDSID GENE 607
Mus musculus, Enrichr library TF Perturbations Followed by Expression

Study: GSE34691
Set type: genes differentially expressed after knockdown, knockout, mutation or overexpression of the named gene
Resource: http://www.ncbi.nlm.nih.gov/geo/

Up-regulated or higher (309):
Clip4 Vldlr Medag Stmn2 Prelid2 Gss Tmco4 Usp33 Eva1b Slc7a11 Mir20a Sfrp2 Igfbp4 Retsat Ccl2 Bckdha Kiz Csrp2 Mpg Arhgef19 Hacl1 Nqo1 Id3 Ttll1 Tlr2
Asah2 Vamp8 Fsd1 Acot2 Lama2 Lgr4 Nat9 Ripk3 Lamtor2 Nsun3 Egr1 Crabp2 Cdkn2b Col3a1 Rab27b Qtrt2 Casp6 Ypel3 Clk2 Zswim7 Nupr1 Dap3 Decr1 Il13ra1 Hey1
Pfn2 Has2 Chst1 Il1r1 Mnd1 Tcp11l2 Malat1 Cd47 Naaa Abtb1 Hebp2 Slc46a1 Urod Rab3il1 Aoc3 Syt12 Hgf Ptges3l Tmem53 Bphl Ttc3 Emilin1 Ifi27 Arrdc4 Penk
Acp6 Adam8 Hacl2 Slc16a4 Tgm5 Narf Plxna3 Mapkapk3 Tapbp Sh3d19 Fmod Anpep Tgfbi Ifngr2 Cavin4 Pold4 Sar1b Acad11 Manba Lynx1 Ifit1 Mlh3 Arhgef9 Angpt1 Ecm1
Edil3 Mme Acy3 Oma1 Tmem176b Kcnj2 Lrrcc1 F8 Dysf Gas2 Ank1 Zcchc3 Il18 Mmp28 Dgka Hddc3 Mrps6 Abcd1 Blnk Slc26a2 Sclt1 S100a16 Otor Scube3 Nlrp2
Smpd2 Errfi1 Anxa8 Dhrs7 Neto2 Arhgef2 Slc18b1 Gem Dsel Ifi44 Glt8d2 Actn3 Afap1l2 Abi3bp Ptn Miga1 Alms1 Pink1 Get1 Irf1 Pck2 Rrad Echdc3 Pex11a Cirbp
Fzd8 Cotl1 Osr1 Matn2 Emb Kank3 Sesn1 Klhl22 SERF1A Pcbp3 Mmp9 Ppp1r13b E2f5 S100a13 Tmem176a Eefsec Cpt2 Acsf2 Ak1 Aldh1l2 Pctp Slc6a9 Map2k6 Cbr3 Gsta4
Il18rap Perp Kyat3 Krtcap2 Pla2g7 Sulf2 Nfkbie Csad Iqcb1 H1f1 Eif5a2 Plat Nfkb2 S100a6 Nmi Tes Aldh3b1 Snx15 Plekhg4 Etfdh Apobec1 Cryl1 Aplf Pycr1 Snord49b
Xist Slc5a3 S1pr3 Txnip Cxcl10 Enpp4 Crip1 Fetub Abcd2 Lxn Ift122 Sesn2 Plcb3 Gbe1 Ifi35 Eda2r Zfand1 Irgm1 Ppbp Kdm7a Ccl5 Il7 Postn Tars2 Cdk19
Akip1 Zcwpw1 Rigi Rangrf Naxe Ablim1 Acadm Polr2k Cx3cl1 Ets2 Wdr45 Fbxl6 Aqp1 Gjb2 Scn3a Il1rl1 Ndn Mrc2 Acad10 Slc43a3 Clec11a Aspn Pbxip1 Kyat1 Thbs3
Cdk5rap3 Rap2b Tmem134 Dync2li1 Akr1b10 Ephb6 Cth Cda Elovl7 Psme1 Kptn TAZ Tst Samd9l Eml2 Itga11 G6pc3 Prune2 Khdrbs3 Tnfaip2 Thop1 Wdr31 Lrrc4c Arhgef6 Dvl2
Fam229b Cthrc1 Inpp5k Snord49a Caps2 Lgals9 Myo1b Bbx MT2A C3 Cyb5r1 Psme2 Cd74 Ccl7 Gsta1 Phykpl Aldh6a1 Slc5a7 Tbc1d32 Abca5 Gata6 Thbs2 Trib3 Lbp Olfml3
Igsf10 Gabarapl1 Exosc5 Blvrb Casp4 Pfkl Cryzl1 Spon2 Ddt

Down-regulated or lower (220):
Clptm1l, Zhx2, Rhag, Cdyl2, Mkrn3, Msmo1, Colec10, Lpl, Aff3, Rnf128, Ldlr, Tnc, Cited1, Nectin2, Copa, Mapre2, Nt5e, Cap2, Plod3, Lyset, Atp6ap2, Slc6a17, Efnb2, Adgrf5, Adgra2,
Ubqln2, Fgf9, Dusp16, Chst2, Inhbb, Sema3b, Chn1, Apcdd1, Lpin3, Rps6ka5, Gnao1, Bicd2, Krt19, Mpp7, Ier3, Abcb10, Pdgfb, Rassf1, Arhgdib, Ica1, Mgp, Fxyd5, Otud1, Plcb4, Flt1,
St6gal1, Sort1, Tuba4a, Rgs4, Sh3rf2, Lrch2, Mfsd2a, Ogfrl1, Brinp1, Spp1, Slc1a6, Lama5, Ptprm, Pxdc1, Txndc12, Fam43a, Akap12, Ctsl, Pbk, Lcorl, Pdia5, Usp49, Arhgap24, Scara3, Chst7,
Mcam, Dusp1, Psmd10, Bend6, Ermp1, Pole2, Nox4, Rrm2, Tmed3, Cgnl1, Atrnl1, Ccn2, Lrrc1, Piezo2, Runx1t1, Fez1, Garin1b, Tmem171, Hexa, Endod1, Cd109, Lbh, Smoc2, Bmp2k, Mtus1,
Fat1, Galc, Dipk1a, Pcolce2, Loxl1, Micu3, Serpine1, Dynlt2b, Trpc1, Mfap3l, Dusp6, Bhlhe41, Gask1b, Ddhd1, Ttc9, Sema3c, Tll1, Cpeb2, Rasa2, Zdhhc2, Insig1, Adamtsl5, Cdh2, Neo1, Tent5d,
Sinhcaf, Scarb2, Stc2, Sc5d, Mindy3, Pfkp, Ap1s2, Mospd2, Peak1, Dusp3, Parm1, Mesd, Robo1, Eps8, Ang, Carns1, Edn1, Idi1, Klhl2, Tgfb2, Dkk2, Btbd3, Gnl3l, Prex2, Maff,
Lmtk2, Mogat2, Mboat2, Ptprg, Wnt5a, Tslp, Ebf1, Col12a1, Chek1, Etv1, Txndc16, Vav3, Npy1r, Synpr, Tifa, Pdgfd, Tagln3, Bmper, Dennd5b, Dlk2, Prss35, Adm, Prr5l, Efna5, Col11a1,
Tmem60, Ifit2, Foxn3, Pxk, Srd5a1, Cspg4, C1galt1, Foxc2, Tnfrsf21, Prickle1, Ptchd4, Tfpi, Crim1, Nedd9, Serinc5, Gpnmb, Xdh, Naf1, Fam20c, Ltbp2, Kdm2b, Lipg, Fst, Cdh13, Baiap2l1,
Nap1l2, Cnpy3, Capn6, Layn, Lrrc8b, Oxsr1, Vegfc, Kat2b, Fahd1, Armcx1, Enpp2, Pknox2, Tec, Col2a1, Mthfd2l, Rgs2, Slit2, Epha4, Nid2, Uchl1
